Organism: Homo sapiens
Source: KEA3, L1000FWD kinase drug targets library
Content: genes that change under drugs that target the kinase (L1000)

Genes (440):
SLC25A37, NEBL, TIMP2, MYH11, RABGAP1, ZNF277, ACP5, BRD4, ZNF24, SMNDC1, TSC22D1, BLTP2, GREM1, ISG20, MYL6B, LPXN, TOP1, MRS2, DERL1, TRAF4, CCL2, VPREB3, CPS1, TBL1X, ASCL1,
CHST15, ITGA4, DSP, SCG5, GAL, STC2, COL5A2, NT5E, CHI3L1, BPHL, MED13, PLAAT3, COL6A1, PLAU, SULT1A1, FGG, ANK2, DUSP22, PTPRZ1, KRT17, SFRP1, RBBP4, CADM1, DHRS1, PDGFRL,
F5, PEX11A, HLA-DQA1, SYNGR3, PIP, COL14A1, TTTY15, CIB1, SLC39A6, MAGEA3, FKBP1B, PDGFRA, UNC13B, THBS1, IKZF1, VAMP8, RSRC1, NRCAM, SRC, TENT5A, CYP1B1, CXADR, TFPI2, PRKCH, KLHL24,
SCGB1D2, TRIM13, DPT, NTS, MZT2A, COL1A1, NUPR1, PLA2G2A, ATP1B1, PILRB, CCN2, WFDC1, MARCKSL1, AQP1, IL6, TYRP1, CYBB, CNPY3, SEL1L3, AP3D1, MAP1B, PTPRC, NRIP3, SC5D, DLK1,
DGKZ, IGHD, KDM5D, PLEKHJ1, CST1, IL15, ADO, ZDHHC6, PUS7, LEPROT, CLIC3, IFITM3, MGST2, MYCBP, UCP2, KHDRBS3, SRPK2, PITPNC1, CAMP, COL15A1, CCL20, SYNCRIP, IFITM2, TFF1, HSD11B1,
FASTKD3, USP6NL, CASP2, AMIGO2, EGFL6, CA2, PLPP3, MMP19, DUS4L, TNFAIP8, ID1, CLIC5, BMP2, ADGRA2, RBPMS, SDC2, LYN, HLA-DPA1, ACSL3, SERPINF1, TACC3, ID4, DDX17, NR4A2, PRKAR1A,
VRK2, POLR1C, RORA, MZT2B, C1R, PSCA, IGFBP5, MT1X, BST2, ORC5, DUSP5, SLPI, CD99, NAA15, MAOB, A2M, ARPC2, SPON1, FRZB, DPYD, ZFP36L1, RGS10, IFITM1, IGLL1, IFIT1,
TFPI, SPINK1, IFI16, FAS, ZSCAN18, SRSF6, DCLK1, RASSF1, OLFM1, PAM, CST3, MINDY1, ACLY, MT1E, METTL18, PCOLCE, ENAH, DENR, SARAF, PDLIM5, KMT2A, TGFBR2, RIN2, MMP14, CTSZ,
KDELR1, SH3BGRL, SCYL3, TPSAB1, STK39, RASL11B, ADAM17, PTPRE, SOCS2, TAGLN, YWHAE, PCSK5, ISLR, BEX1, ASXL2, MSMB, EIF1AY, CES1, PBX3, IGFBP7, HMG20B, GSTM3, KIFBP, CD14, CALR,
MFAP5, GPX4, NAT1, FMOD, ADM, PTGIS, AUTS2, NAMPT, STT3A, SRGN, SOX11, SYT1, AZGP1, CHI3L2, GNLY, TMX4, ARPC4, CD24, SATB2, APOO, PLA2G7, ASS1, COBLL1, RHOB, TXNIP,
CDC20, COPS7A, RASSF2, TLR4, CD52, ASAP2, MAGED1, MMP9, IL18, PCOLCE2, EFEMP1, SERPINB2, VPREB1, MAP4K4, FGFR3, DUSP2, CNN3, RRAGD, DLC1, KLRK1, MIA, SOD2, RASA1, CDC50B, PLK2,
TDP2, PTN, TSPAN8, SMARCA1, SLC16A3, ABHD4, FLNA, ARF6, TRIM2, MAGEA6, HSPB8, MT1F, P3H2, HTATIP2, PXDN, SNAI2, CTSB, DDX3Y, COL3A1, CLTC, MDFIC, CRABP1, DAD1, TMT1A, ANGPTL2,
EIF5A, GPM6B, BID, ATF3, TESC, SMAD1, RAB26, MED13L, ADAM12, HNRNPH1, SCGB2A2, MT1G, DEFA4, REEP5, RND3, XIST, RAC2, ANKRD12, CLU, LUM, TNFAIP6, NID1, COL5A3, MMP3, MCUR1,
BCL2A1, S100A6, SMARCA2, AXL, CXCL5, TNC, PSMD3, DEFB1, ATP10D, IFRD1, CLTB, MMP2, RHOF, RBP1, HES1, DST, JUNB, IL6ST, HMGB2, CDK5RAP3, TLK1, GLA, ITGB4, PLTP, ELN,
RTN2, AGR2, DNAJB4, RNASE1, MAP2K2, KCTD12, CILP, PHACTR2, AKR1C1, SLC6A8, ACTB, AKR1C2, PGC, DKK1, RFC5, VAT1, MICU2, WASL, COG5, IGHM, ITM2C, GASK1B, SULT1A2, LTB, RGS1,
MCTP1, TUBB2A, PLBD1, BLNK, CANT1, SYT11, HLA-DPB1, SPTBN1, NOTCH3, PPM1H, LGALS4, NID2, NR4A3, PDZRN3, SECISBP2L, DLD, VAMP1, GATA6, KLHDC10, PNMA2, GATA3, REEP1, GPX2, MVP, GPNMB,
HACD2, MYO5C, DMAC2L, OLFML2B, CXCL13, B4GALT1, COL6A2, C1S, COPZ2, CXCL1, DNA2, ADCY2, PLSCR3, BICD1, ANG, TPSB2, RRS1, PLAC8, RAD51AP1, HSP90B1, USP9Y, AMMECR1, PARP8, ATP9A, G0S2,
SV2C, GOLM1, IGF1, SMC3, PDGFC, PER2, CTSK, PRDM2, PLEKHB2, LYPD1, SLC17A7, PLAAT4, STMN1, LRRC17, TNPO3

Set: IKBKB CPC003 VCAP 24H:BRD-K26373640-001-02-8:10
